DYRK1A knockdown 96h MCF7
Homo sapiens, Enrichr library L1000 Kinase and GPCR Perturbations

Set type: genes differentially expressed after knockdown, knockout, mutation or overexpression of the named gene
Resource: https://clue.io/

Up-regulated or higher (300):
A4GNT, ACKR5, ACTG1, ADAM20, ADAMTS20, ADAMTSL2, ADCY10, AKIRIN2-AS1, ALDOAP2, ALLC, AMELY, ANGPTL8, ANKRD36BP2, ANKRD40CL, ANKS1B, AP3S2, APBA1, APBB3, APC, ARHGAP33, ARHGEF15, ARMH3, ASIC3, ASTN1, AVPR1A,
BAHD1, BCL9, BRD7P3, C1QL1, C2orf72, CACNA1G, CACTIN, CALM2, CARD9, CASP10, CASR, CCDC144A, CCDC33, CCDC70, CCDC82, CCNK, CCT8L2, CD4, CDADC1, CDH20, CDH9, CDK12, CDY1, CEP43, CETN1,
CFAP68, CHRNB3, CHRNB4, CHRNE, CHST5, CIDEB, CIITA, CLN8, CNNM2, CNOT4, CNTN5, COLQ, CORT, COX16, CRX, CRYGA, CRYGB, CWC25, CYLC1, CYP2A13, DAO, DICER1, DKFZP434C153, DLEC1, DLG4,
DLGAP2, DNAH6, DNPH1, DPF1, DRD1, DYRK1A, EDA, ELOA2, EMC1, EPB41L5, EPX, FAM182B, FAM66D, FASTK, FLJ11292, FLJ11710, GABRG3, GCGR, GCKR, GCNT4, GFM1, GFRA2, GGTLC2, GKN1, GNAT1,
GPR162, GPR50, GPR52, GRIK4, GRK4, GSTA3, GTPBP10, H2BC13, HBB, HCRT, HCRTR2, HDAC6, HERC3, HESX1, HIF1AN, HOXA2, HOXA4, HOXD3, HRH4, HS3ST3B1, HTR7P1, HYAL1, IFNA14, IFT38, IL36R,
INF2, INHBC, INSL5, KAZN, KCND1, KCNK7, KIAA0087, KIF24, KIR2DL1, KIR3DX1, KLK15, L3MBTL1, LAMB4, LCAT, LINC00474, LINC00574, LINC03124, LOC100093698, LOC100130354, LOC100131532, LOC100505960, LOC389906, LOC441204, LRIT1, LRRC23,
LRRC37BP1, LRRTM4, LUZP4, LYRM9, LZTR1, MAGEB4, MAGEL2, MAP1A, MAP3K19, MAPK4, MAS1, MC2R, MCF2, MCF2L2, MED1, MED16, MEF2D, MERTK, MGA, MGC4859, MINK1, MPP2, MPPE1, MSL2, MYCT1,
N4BP2L2-IT2, NCAM1, NMBR, NOX3, NPHS1, NR0B2, NR2E3, NUP88, NYX, OR1G1, OR2S2, OR3A2, OR7A17, OR7C1, OR7E19P, P2RX2, PACRG, PAK4, PBOV1, PCGF2, PDE11A, PEX5, PHF24, PIDD1, PIK3C3,
PIK3R4, PIWIL2, POFUT2, POLR2A, POU2F2, POU3F3, POU4F3, PPARA, PPFIA3, PPIAL4A, PRKN, PRO2012, PROZ, PRPS1L1, PRX, PRY, PSG1, PSG2, PTPRJ, RAB36, RASSF1, RBMXL2, RGS6, RND2, RNF122,
RNF6, ROBO4, RPL13A, RPL3, RSPH14, SAMD14, SCAP, SCN8A, SCUBE3, SH3BP1, SH3GL3, SIM1, SLC25A30, SLC25A4, SLC28A2, SLC5A2, SLC68A1, SLITRK2, SNORA21, SORCS3, SRF, ST7L, STAMBPL1, SYN3, TACR1,
TADA2A, TAS2R13, TBC1D22A, TCL6, TCP11, TESPA1, TEX13A, THPO, THRA, TIMELESS, TIMM17B, TMEM8B, TMLHE, TNKS, TP53AIP1, TPT1, TRAV8-3, TRIM10, TRIM15, TRIM48, TRPV5, TTLL1, TUBA1B, TXNRD2, UNC119,
URB1, USP2, UST, UTF1, UTP3, VENTXP1, VHL, VPS16, VPS50, WAS, WASF3, WNT2B, XPNPEP1, YJU2B, YWHAH-AS1, ZBTB40, ZBTB7A, ZHX3, ZNF157, ZNF287, ZNF343, ZNF440, ZNF518A, ZNF529, ZNF695

Down-regulated or lower (300):
DRG2 RBMY2FP CST2 EPHA3 SCAND2P CLEC4A H4C6 PTGIS LPCAT3 HR44 STRN USP22 NRAP HECW1 COL8A1 CHRNA6 FSTL4 CRYGD MRPS18C MAPK14 ABCC8 CMA1 SH2D3C INSRR KANSL3
PTGDR2 TNFRSF11A PDLIM4 LMAN1L LRCH1 STUB1 CDKL5 ZNF770 CYTH3 TRBV10-2 HCG9 OVOL1 DGCR6L RAB40A GIT2 GSTCD DYM ALPI OR10H1 ZNF221 NEUROD4 AVPR2 ADAM18 FAM204A ADAMTS12
CACNB1 CREG1 COL14A1 BLZF1 ERO1B KCNAB3 ZIC4 RPL10 HEXA-AS1 PRDM5 OR2B6 NOP14-AS1 SMR3A LRP5L ERN2 RPL5 PCNX1 ACRV1 TRIO CDON MATN1 WNT8B LDB3 ARHGEF16 DRC11
MYH1 ZSWIM1 H2AC15 CHRNA4 H2BC15 DYRK1B SP3P LOC100130331 MATN3 LOC100287483 ZNF254 TAAR3P KLHL35 SNX29P2 MTNR1A SMAD4 GJA9 ZNF407 OMD SIGLEC8 CA6 PPP3CA TEDAR OSBPL7 PHKG1
RAPSN IL11 POU3F4 RPL37A SEC22B DHRS7B KRTAP5-8 EEF1D TMEM11 THAP3 COX6A2 SHH DELEC1 RPS14 PCDHB1 SLC12A4 ATP6V0A2 OSBPL10 PRDM9 H2AP HCN4 ARR3 HOXB8 FCGR1A DIO3
ITFG2 ADGRF1 VPS53 LRRC14 ST20 COL4A3 RFX3 LAMA4 PPIA H2AC18 TBX4 CACNA1S OR2F1 PCDHGC3 ADAMTS2 CLCF1 CUL2 MLEC EEF1B2 DES CRHR2 CNGB1 CHRNG MTRF1L PIGL
POU6F2 NAALADL1 CEP41 MC5R KRT18 EIF3E PLD2 CNTFR ULK4 PSG11 MYOZ3 BTN1A1 FOXN3-AS2 KRTAP1-3 MYOC SOCS6 NSUN7 PRAMEF10 CNGB3 KRT35 AZGP1P1 SGCA YIPF4 PAX4 ATIC
NECTIN1 OTULINL STEAP1B DRP2 XKR8 TRPC7 BET1L PDE4D SYDE1 PRKD1 BTBD7 TRMO TRHR CD8B FRMD8 FAM224A LRP6 MUC7 CRHR1 LATS1 MELTF SSX7 RLBP1 CCR4 RNF34
TBXT MTHFR TNNT3 NPY2R ARL6IP4 MSX2 KRT84 RAD51B RPL7 OR6A2 ZFP64 GRIN2B AKAP1 FKRP NUP54 RPS6KA6 HRH2 PLAAT2 E2F2 CD58 KRT38 DRD3 PPP1R3A TRPV4 PRKAA1
MIR622 CASQ1 RPLP2 TBL1Y UTP18 SLC8A1 KMT2D RERGL GNGT1 LOC100506571 GNRHR SLC1A5 GPR176 MATN4 PMFBP1 SCN4A MTMR8 PCDHB17P UPK2 ERCC4 RPS3A COL4A6 IL9R DNAAF8 ETV3
TRAPPC3 RPL11 KRI1 GHRHR GPR21 GALNT7 BAIAP2L2 ESRRB MYO15A RAB33B AKAP10 GPR12 FOXI1 SCNN1D MTAP CDK3 MOS P3H3 FGF23 RAB35 SGCD TRDN CABP5 CMKLR1 MTFR1
INVS SSR2 MAPK8IP1 GPATCH4 AVP PPFIA2 DKFZP434A062 ROR1 FKBP15 RERE OR2H1 KLF17P1 SEMA3D PTGES2 ANKRD53 ZNF484 PADI3 MAU2 B4GALT1 PPP2R2D SLC15A1 CCR8 HLCS BEGAIN MAST2
